# LCK

Organism: Homo sapiens
Source: Harmonizome dataset CM4AI KOLF21J CRISPRi Gene Perturbation Atlas
Set type: gene perturbation
Association: gene-gene perturbation associations by differential expression of gene A following perturbation of gene B
Measurement: gene expression by RNA-seq

LCK proto-oncogene, Src family tyrosine kinase. This gene is a member of the Src family of protein tyrosine kinases (PTKs). The encoded protein is a key signaling molecule in the selection and maturation of developing T-cells. It contains N-terminal sites for myristylation and palmitylation, a PTK domain, and SH2 and SH3 domains which are involved in mediating protein-protein interactions with phosphotyrosine-containing and proline-rich motifs, respectively. The protein localizes to the plasma membrane and pericentrosomal vesicles, and binds to cell surface receptors, including CD4 and CD8, and other signaling molecules. Multiple alternatively spliced variants, encoding the same protein, have been described. [provided by RefSeq, Jul 2008] (NCBI Entrez Gene Database, 3932)

Increased expression (262):
USH1G, SLC26A1, NANOS2, DMAP1, SSTR1, GLYAT, TBX15, VSTM2A, CDKN2B, LRRC56, BMP8B, SIGLEC9, SLC26A4, SLC26A7, WEE2, PLVAP, SLCO1B3, TSSK4, GJA5, SIX1, FAM187B, UPK3A, AGTR1, PARP3, SLC6A1,
TUBB1, KCNMB1, GPR26, PSCA, DLX4, TRIM42, SYCE3, S100A1, PNOC, HEPHL1, FAM216B, AVP, MRC1, CYP27B1, SLC28A2, HEATR9, ADAD2, PECAM1, SLC39A5, PTGFR, CYP4F12, ARSI, HAS1, F7, PTGER3,
RPL3L, NALCN, SP6, LOC124901872, C1QTNF12, AJM1, MISP3, ERVW-1, GBP6, C3AR1, MCHR1, ST6GALNAC2, HBG2, DNAAF1, PKD2L1, SPATA46, CPLANE2, KRABD1, CIMIP7, WASL-DT, C17orf114, IFT70B, C17orf113, C20orf204, H4C14,
MEIOSIN, ATP5MGL, CFAP100, SLC2A7, TMPRSS3, OR51M1, MYH15, IL6, TOR3A, CATSPERD, TEX101, NKX2-5, PCDHA1, RAB41, ACOT1, TMEM229A, PTTG2, PDE1B, SLC45A2, TAF1L, CLEC6A, SYT15, SOAT2, GDF6, ARMC12,
C9, CLEC17A, PGLYRP2, EXOC3L4, SLC9A2, FPR1, RBP4, RSAD2, CDH10, RSPH10B, ENTPD3, RUMY3, SERPINA5, IL40, TEKT3, DHH, GRIN3A, SLC22A24, SLC11A1, HKDC1, DNAJB13, CLIC2, TTLL10, EMILIN1, CSTA,
SYNE3, ETNPPL, GCOM1, KLF4, CALB2, KLK6, SIRPD, SPATA9, CCNA1, ETV3L, LMX1B, LRRN4, TTC22, SMPD1, CCDC170, ALPP, CCDC178, LRRC24, ABI3, ESPNL, UTS2B, PTPN22, PRR35, PHOX2A, NT5DC4,
SIGLEC15, AKR7A3, CYP2D6, GPR149, OPTC, SIDT1, NPIPB15, ACKR3, LPO, CALML6, IRX3, TMEM45B, GRAP2, NPAS4, ADGRF4, PAGE2B, KRTAP13-4, PRG2, STOML3, DMBT1, ENDOU, IL33, PADI6, TGM2, ADAM21,
ANGPTL5, STAB1, NAP1L5, FERMT3, ABCB4, NUP42, FAM133A, LYSMD1, H1-2, COL21A1, WASF1, ITIH4, EBF4, TMPRSS5, KLHL36, EIF2AK3, NECAB2, MYRF, PCDHGA1, CSF1, LOC124902694, CPNE5, SDC2, SLCO1A2, MRS2,
SPTBN2, FARP1, VDR, P2RX2, SLC24A5, ICAM1, CBR3, LRRC38, SOSTDC1, SLC5A3, SYNPR, PTRH1, CORO2A, SIGLEC10, KLF5, MARS1, EGR2, SLC30A6, HAT1, GALNTL6, CMC4, FKBP1A, ZNF695, RMND5B, RHPN2,
CHCHD1, NDC1, KNSTRN, MAX, TOP2A, MAP3K8, ASXL2, NIN, MTURN, THOC7, RNFT1, STPG4, ZNF821, SRSF12, ATP11A, ADCK1, HERC1, ORC6, ANKRD13A, MED29, RPAP3, SPTLC3, COG2, ADAM11, NEIL1,
ERC1, TPGS1, CCDC159, NBPF20, NUDT19, PLPP1, NAA30, DAXX, MBTPS1, UBE3B, OSTF1, ZDHHC12

Decreased expression (116):
APOBEC3F TRIM58 C11orf52 TMEM229B MUC5B SLC13A5 LYG2 CXCR4 OR2A42 AIFM3 MYOM3 MROH6 SGK2 DKK2 EFEMP2 TNS2 C16orf54 KCNH1 BTBD18 CRIP2 NAPSA PDE6A ARMCX5-GPRASP2 PCDHGC3 OR4D1
ZNF276 PLCZ1 LAT C1QTNF1 GZMM ZFP28 LRRC66 CCDC78 RAG1 TMPRSS11E LDHD CD53 SLC22A1 TTLL6 DEF6 QRFPR MKX MKNK1 VAMP8 CPAP KDM5C GRIP2 PKP3 NACAD RAN
SHROOM3 ZMPSTE24 BLOC1S1 NBPF12 RPL4 SREK1 CIDEB GLIPR2 SFXN1 SCCPDH HSPB8 METTL27 GPATCH2L RNASEH2B CYP2U1 BEX2 HMG20A MEDAG SUN1 MRPL16 RAI14 LMO2 DRC3 TSPAN10 RAI2
FAM47E EFCAB5 ELN FAM227B ZNF564 SCRN3 APBA2 ZNF587 SF3B5 SLC67A1 TSNARE1 CDHR3 B3GNT2 ABR NANOG WIF1 SUB1 BNIP2 SLC7A1 ANKRD40 SMIM3 TIAM2 NDUFB7 COG8 PROS1
DGKI C2 ZCCHC24 KTI12 MRTFA GTF3C2 RRP1 FBXL19 SUCLG1 CENPM MRPL22 PNPLA2 SIKE1 IPO8 NT5C KLF8
